Gene list: Sulpiride
Species: Homo sapiens
Database: Enrichr library LINCS L1000 Chem Pert Consensus Sigs
Set type: genes differentially expressed after treatment with a drug or compound
Resource: https://maayanlab.cloud/sigcom-lincs/#/Download

Up-regulated or higher (245):
GJA1 PRDX2 SCD5 FCGR2B COMMD8 PSME2 ITM2C PSMC6 CA12 SELENBP1 THY1 VEGFA E2F8 DNAJB9 PFDN5 RNH1 ISYNA1 CDKN2C MRPS33 NFE2L3 OLFML3 ITGAM RAD51AP1 PRKAR2B CD9
POLE2 FGG SSBP2 SCGB1D2 EEF1E1 CILP FGB DBI SPP1 ADAM19 TSPAN6 MRPL35 GOLT1B HSD11B2 S100A9 CA4 KRT8 CYCS COL1A2 KDM5D EIF1AY PSME1 NUDT15 CAPN1 PKP2
ZDHHC4 PRKCQ GINS2 HOXB2 RBX1 ATP6V1D FKBP4 SDHD P3H2 UPP1 CPOX IDO1 NDP TRIM22 SST CSTA TIMM8B VSNL1 KLRB1 CCR2 PEX11A TYROBP CXCL9 MBTPS1 ZNF277
LTBP1 HDAC9 ADA2 ARMCX1 PCNA TMEM230 LPAR2 SNX10 COXFA4 GPR183 EVI2A S100A4 PTGER3 MS4A12 CAMK2N1 PAK1 EGLN3 LAMTOR5 NCAPD3 SUV39H1 CNPY3 SMYD2 MAP2K1 NREP OPN3
PFDN4 ANXA1 BNIP3 POLG2 EXT1 PCP4 FOLR1 TMEM14B KRT19 FXYD2 CA2 CITED2 S100A10 CCNB1IP1 DCK TXNDC9 AXIN1 GRB14 CKS1B RCAN2 PSMA3 EMX2 MRPL15 ITGA4 SMARCD3
ASNS HBD ATXN1 PKM THBS2 GINS1 PSMA2 DHDDS RGCC PEG3 CPE RACGAP1 MRPL48 SOCS2 ANPEP GATM COPS4 PLAAT4 HILPDA WFDC2 MAD2L1 AOX1 CDH1 SLC4A4 TIMM9
FST MNDA UCHL1 MPC1 UQCRFS1 SCFD1 SPTSSA COMMD10 SUCLA2 PCLAF EAPP CD48 CEMIP NFE2 STC1 SCGB2A1 CRYAB APOBEC3B ARNT2 CDC42 POSTN PLCXD1 SNX13 IFIT1 IMP3
LSM5 CENPU NOS3 NETO2 ASS1 HOMER2 CST6 PDE8A LGALS2 ZNF43 CLEC11A SLC4A1 ITGAE TXN PLS3 CTSH TFPI2 MAOA PON3 NVL THAP10 SLC2A3 SAMSN1 PLGRKT SELENOT
LPAR6 JAG1 MRPL13 PTGS1 UGP2 CCND2 TFRC CNIH4 ACAT2 DHRS2 TRIB2 ADM DLD KCTD14 RAB25 CCR7 TACSTD2 CD200 SCNN1A PTS KRT7 HIRA FGL2 NDUFB5 MPZL2
HBB RSL24D1 ARMCX2 YWHAH RRM2 CXCL10 MPPED2 S100A8 TMEM158 FGA SDHAF3 GTF2A2 IGFBP5 CHAC1 AHSP MRS2 SHROOM2 CCNB1 TPRKB IPO13

Down-regulated or lower (249):
RABAC1, CASP10, LGALS4, SEC61A1, SLCO2B1, LAPTM4B, EIF2S3, MMP3, SLC1A1, CXCL3, CRISP3, TLE4, STUB1, SPTBN1, DUOX2, ECM1, TSPAN13, SLC26A2, SOWAHC, THBS4, BAG3, MSRB2, ALCAM, GATA6, KDM3A,
TM4SF1, MTTP, AHI1, ALDH1A1, CXCL5, ZC3H12A, GOLPH3L, PABPC3, SLC12A2, ITGB5, SCGB1A1, FBP1, MACROD1, RABEP2, TSPAN8, GMDS, KDELR1, NBR1, CXCL6, PLTP, ANXA10, ATP6AP1, SH3TC1, HPGD, BMP2,
POR, MAP7, CD163, SOX9, CH25H, SFXN3, MSL1, TPD52, TBC1D4, SPOCK1, ZBTB38, SEL1L3, KIF5B, NEDD4, MCTP1, CYFIP1, UBE2S, SPINK1, BEX3, EIF3A, MAGED2, TPM2, EDNRA, APOC3, APOA1,
CXCL2, PTPN12, PROM1, TNFAIP6, CCN2, CLCN3, SLC6A14, ABCC3, KLF5, ELK3, ITPR3, GSN, ALDH18A1, ALDOB, DRAM1, MBNL2, CEACAM6, SIK1, SLC39A14, BUD23, KLF2, GALNT2, AKR1C2, MTCL1, NKX3-1,
PIP, SQSTM1, RELB, GALNT7, BIK, SPATA20, FMO5, SORBS1, PDE4DIP, PI3, TM9SF3, AKR1C1, E2F2, AMDHD2, MED1, MMRN1, SYT1, PFKFB3, KLF10, IRX5, TXNIP, CDK17, EFNB2, ALDH1A3, VWF,
MXRA7, SOBP, VNN1, ACSL3, RAP1GAP, ITGBL1, SYNM, USP7, SHLD2, KMT5B, SLC7A11, CARMIL1, PNKP, PRDX1, ITGB4, CDIPT, JMJD6, RUNX1, FUCA1, UBE2M, CYP2C9, ZC3H11A, SEC23IP, TCIM, TNFRSF10B,
USP47, TNFAIP3, ATP9A, ADRA2A, GAREM1, GABRP, SRC, ANKRD10, TRAF3, AKR1C3, ARGLU1, TM4SF4, MIA, UGDH, ITGAV, PLPP2, GPRC5B, ABLIM1, AHCYL1, FABP4, APOD, ABHD2, TTC3, RAB13, SELE,
COL2A1, STK39, DYRK1A, PAPSS1, TBCD, PTOV1, CLGN, PLXND1, AMACR, TRAP1, LSS, HMGCS2, CHST15, HSD17B11, GUCY1A1, CX3CL1, WEE1, MSX1, SPRY2, TXLNA, UAP1, ENTPD4, PROS1, SORD, CHPT1,
PFKL, SERPINA3, LRBA, U2AF1, TFF2, ABCA6, MYBPC1, SPRR3, PRMT1, SIRT3, DGAT1, GPX2, PTER, SMAD2, CLU, RABGAP1, OXTR, CAVIN1, CEACAM5, RASIP1, LIMS1, TMPRSS2, GRN, TCN1, ERG,
BBX, LAMP1, KIF13B, TFF1, IRS2, BRD2, CXCL1, PERP, SERPINB5, BTG1, MYO6, PCDH9, MTUS1, TBC1D8, ID1, YME1L1, MGAT4B, IL13RA2, BIN1, PSCA, SLC67A1, UPF3A, PLA2G2A, CSGALNACT1
